Organism: Mus musculus
Source: Enrichr library RNAseq Automatic GEO Signatures Mouse
Set type: genes differentially expressed between conditions of a GEO RNA-seq study

Up-regulated or higher (250):
Pclaf Chil6 Chn2 Gadd45b Cmklr1 Klrb1 Ypel2 Tbx21 Maf Derl3 Cit Ppp1r14b Marcks Camk1g Tnxb Rps3a2 Nebl Timp2 Plekhg5 Mab21l2 Ctnnd1 Dapk2 Tbkbp1 Prob1 Dstn
Rem2 Emid1 Ccdc162 Mgst1 Pls1 AW011738 Bmp8a Slc5a9 Cyp17a1 Palm Pabpc4 Hes1 Gfi1 Mrpl52 Trpm5 Tedc1 Ggnbp1 Fut1 St3gal4 Bhlhe41 Nme1 Rab3b Kcne1 Rsph1 Dagla
Cbfa2t3 Phpt1 Ndrg1 Matcap2 Ift43 Nherf4 Abcb1a Ccdc150 Sema7a Prss39 Cracdl Ret Endou Gpr34 Niban3 Cntnap1 Sfxn1 Ccdc28b Grm4 Tsc22d1 Klrd1 Smco4 Lck Sema3g BC030867
Sytl3 Dtl Akr1e1 S1pr5 S1pr3 Lmo7 Smim10l1 Nod1 Klra3 Ndrg2 Pipox Ppp1r3b Rnf208 Gbp2 Mzb1 Klhdc8a Zfp827 Id2 S100a5 Iglc1 Gml2 Lipc Gm6189 Sox5 Asb4
Clspn Rbm24 Mybpc3 Ly6c2 Mroh7 Prss23 Asb2 Plxnd1 Arl5c Pitpnm3 Hes5 Ccnd2 Il2ra Dnah1 Lrrc71 Epb41l4b Flnc Serpina3f Tmem63c Akap17b Pou2af2 Clic5 Pde4c Ctsw Adamtsl2
Anks1b Myl4 Ckm Cplx2 Mamdc2 Top2a Cbx2 Bzw2 Gas7 Ptgr1 Spag5 Atxn1 Rtn4ip1 Pcdhga8 Qprt Gh Dhdh Gm14434 Rcc1 Ccna2 Serpinb6b AF067061 Bspry Lysmd2 Clec2h
Mgst2 Sema6b Elovl6 Rundc3a Rep15 Mageh1 Ankrd6 Terb1 Rpl18-ps1 Spn Nol4l Stxbp1 Rcn1 Tgfb3 Zfp105 Ltbp4 Chrne Pck1 Cuedc1 Uhrf1 Cep164 Ankrd23 Tnfsf11 Gm44521 Nacc2
Gml Heyl Zfp704 Cyp11a1 Cdk5r1 Ephb4 Il2rb Gab1 Myo6 Gm14137 RP24-229E19.1 Nrgn Ifit1bl1 Acacb Lsmem1 Rec8 Zmat4 Zfp976 Tg Rmnd1 Hmgn3 Anxa1 Zap70 Epcam Cdk18
Tspan15 Sspn Kcnc1 Klra1 Tmem121 BC147527 Islr2 Rgs3 Srgap3 Nrxn2 Fndc1 Eya2 Slc44a4 Eng Rilpl2 Dkkl1 Nyx Pccb Nedd4 Bhlha15 Ackr3 Cd80 Hspa12a Smyd2 Rapgef3
Tmprss3 Krt222 Tdg-ps Itga3 Thyn1 Dhrs3 2900026A02Rik Klra9 Man1c1 Chl1 Tmod2 Kctd15 Arhgap23 Phospho1 Cenpf Alpl Cacnb4 Timm23 Crip1 Ccdc88b Armc2 Fah Wnt10a Lmcd1 Tbx19

Down-regulated or lower (250):
Irs2, Rasgrp3, Gm10171, Adam19, Hexa, Trim59, Ctss, Alcam, St8sia4, Ank, Bcl2a1d, Ctnna1, Mast1, Ryr1, Tiparp, Plekhm3, Btnl2, Sting1, Gm15382, Rapgef4, Gpr183, Spag9, Calhm2, Kmo, Scpep1,
Rab11fip1, Nrm, Eeig2, Xylt1, GM14548, Map4k3, Prag1, Tle1, Igkv5-39, Rab39a, Crlf3, Zbtb7b, Pira1, Map3k9, Acox3, Nxpe2, Trim34a, Pisd-ps1, Gm13081, Nsmce1, Pgap1, Neurl3, Pira13, Haao, Abhd17b,
Trim30b, Galnt10, Camk1d, Tnfrsf1b, Gvin1, Tagap, Malt1, Blvrb, Lgmn, Zfp36, Smap2, Anxa5, H2-M3, Xbp1, Cfap43, Rfk, BC017643, Acsl3, Map3k14, Rasgef1b, Slc46a3, Ctsh, Icosl, Dok4, Marveld2,
Hpse, Tmed8, Gm7889, Pde4b, Gm8055, Zfp608, Nid1, Hip1, Slc2a3, Cd40, Gdf11, Sgk3, H2-Ob, Cybb, Syngr2, Lmo2, Gm7592, Dipk1a, Rasa4, Il10ra, Chst10, Arhgap6, Itgb3, Il4ra, Mta3,
Bcl6, Lmbrd1, Arrb1, Ube2l6, Gm12178, Cd83, Xkrx, Gm10693, Gm44503, Tspan5, Tuft1, Stx17, Myo5a, Rnase6, Slc41a2, Rabac1, Slc2a6, Fyn, Pira2, Igkv13-84, Gpr174, Gna15, Gpr137b, Neo1, Bcl2a1b,
Hps3, Adrb2, Fcer2a, H2-Eb2, Sh2d3c, Tpd52, Bmyc, Stat4, Rassf4, Sdc1, Txndc16, Nxpe1-ps, Tdrd7, Prcp, Rogdi, Fchsd2, Fcgrt, Ngfr, Lilra6, Eif5a2, Smad7, Slc4a7, Sell, P2ry10, B3gnt5,
Lamp3, Rflnb, Gsn, Atp6v0a1, H2-DMb2, Map3k19, Nphp3, Dapp1, Abcb10, Kbtbd11, Gm5127, Slc37a2, Sfi1, Herc4, Kctd14, Pirb, Slfn5, Ago4, Brwd1, Tmem64, Pfkfb4, Lrrk2, Bcl9, L3mbtl3, Fcrla,
Marchf1, Zfp943, H2-Ab1, Gch1, Serpinb7, Chml, Slc4a11, Dhx57, AC132444.6, Ttc28, Gimap9, Hs3st3b1, Plbd1, Slc36a1, Pip4p1, Lrrc75a, Fbxo30, Synj1, Slfn8, Havcr1, Lifr, Rab6b, Pik3r5, Ly86, Nfam1,
Ppm1m, Zfp781b, Cd79a, Trim25, Carmil1, Hlcs, Gcnt1, Ighg2b, Lratd2, Hexb, Gpr155, Parp8, Rab30, Washc4, Gpc2, H2-Aa, Zcchc18, Gns, Cbx7, Cd200, Arhgef18, Rubcnl, Rnf144a, Il17ra, Cxcr4,
Fh1, H2-DMa, Gm45062, Fxyd5, Evi5, Arhgap11a, Csprs, Stat2, Hcrtr2, Cd86, Setbp1, Gpr137c, Gm2541, Phlpp2, Itgb7, H2-Oa, Rassf3, Myo1f, Gm19791, Nxpe4, Gpr146, Tns3, Pltp, Btla, Slc66a2

Gene set: Irf8 Pu Bcl6-Driven Center GSE128166 1
Study: GSE128166
